# CRCGN009_HEPG2_24H:B09

Organism: Homo sapiens
Source: Harmonizome dataset Carcinogenome Chemical Perturbation Carcinogenicity Signatures
Set type: small molecule perturbation
Association: gene-small molecule perturbation associations by differential expression of gene following small molecule perturbation
Measurement: gene expression by L1000 assay

aramite 0.0 um perturbation at 24 h in HEPG2 (Carcinogenome)

Increased expression (20):
ATP11B, RRS1, SMARCD2, LCN2, MOK, ABHD6, STIMATE, MAP3K4, CBR3, GPER1, PIP4K2B, GPATCH8, LOC122526780, KLHL9, EVL, SRC, NUDT9, GATA2, GNAI1, KIF14

Decreased expression (23):
MAPK13, TLCD3A, LDHD, HSD17B11, GOLT1B, PCNA, RAI14, KDM3A, DERA, TLR4, HMG20B, FGFR4, FBXL12, TES, TXNDC9, SLC35F2, SESN1, CCR9, ITGB1BP1, AKR1C3, PSMD4, EHD4, RERGL
